Gene set: LJP006 LNCAP 3H-ZSTK-474-1.11
Species: Homo sapiens
Database: Enrichr library LINCS L1000 Chem Pert
Set type: genes differentially expressed after treatment with a drug or compound
Resource: https://clue.io/

Up-regulated or higher (84):
- MYLK (myosin light chain kinase)
- SYNM (synemin)
- COL11A1 (collagen type XI alpha 1 chain)
- CRYAB (crystallin alpha B)
- ACTA2 (actin alpha 2, smooth muscle)
- GPX3 (glutathione peroxidase 3)
- SLC35F2 (solute carrier family 35 member F2)
- OBSL1 (obscurin like cytoskeletal adaptor 1)
- RDX (radixin)
- SCGB2A2 (secretoglobin family 2A member 2)
- S100A8 (S100 calcium binding protein A8)
- PDGFRA (platelet derived growth factor receptor alpha)
- ASPN (asporin)
- LPAR6 (lysophosphatidic acid receptor 6)
- DUSP6 (dual specificity phosphatase 6)
- CYP1B1 (cytochrome P450 family 1 subfamily B member 1)
- STON1 (stonin 1)
- BBX (BBX high mobility group box domain containing)
- ARID5B (AT-rich interaction domain 5B)
- NEFL (neurofilament light chain)
- VSIG4 (V-set and immunoglobulin domain containing 4)
- PTN (pleiotrophin)
- RBPMS (RNA binding protein, mRNA processing factor)
- ADAMTS5 (ADAM metallopeptidase with thrombospondin type 1 motif 5)
- ITGBL1 (integrin subunit beta like 1)
- STK3 (serine/threonine kinase 3)
- IGHM (immunoglobulin heavy constant mu)
- JCHAIN (joining chain of multimeric IgA and IgM)
- RAB31 (RAB31, member RAS oncogene family)
- CTSK (cathepsin K)
- ABCA8 (ATP binding cassette subfamily A member 8)
- CLEC7A (C-type lectin domain containing 7A)
- ME1 (malic enzyme 1)
- SERPING1 (serpin family G member 1)
- SOCS2 (suppressor of cytokine signaling 2)
- GNA15 (G protein subunit alpha 15)
- COL5A2 (collagen type V alpha 2 chain)
- THBS2 (thrombospondin 2)
- CTSB (cathepsin B)
- F13A1 (coagulation factor XIII A chain)
- MYH11 (myosin heavy chain 11)
- PNMA8A (PNMA family member 8A)
- GUSBP11 (GUSB pseudogene 11)
- PLAU (plasminogen activator, urokinase)
- PTOV1 (PTOV1 extended AT-hook containing adaptor protein)
- PNKP (polynucleotide kinase 3'-phosphatase)
- CDKN1B (cyclin dependent kinase inhibitor 1B)
- SYT1 (synaptotagmin 1)
- PLS1 (plastin 1)
- S100A9 (S100 calcium binding protein A9)
- HLA-DPA1 (major histocompatibility complex, class II, DP alpha 1)
- FADS1 (fatty acid desaturase 1)
- VCAN (versican)
- POSTN (periostin)
- MGP (matrix Gla protein)
- TBC1D4 (TBC1 domain family member 4)
- PLTP (phospholipid transfer protein)
- TAGLN (transgelin)
- DEPTOR (DEP domain containing MTOR interacting protein)
- THBS1 (thrombospondin 1)
- ID4 (inhibitor of DNA binding 4)
- AKR1B10 (aldo-keto reductase family 1 member B10)
- EFEMP1 (EGF-like fibulin extracellular matrix protein 1)
- PKIG (cAMP-dependent protein kinase inhibitor gamma)
- MFAP5 (microfibril associated protein 5)
- UCHL1 (ubiquitin C-terminal hydrolase L1)
- WWOX (WW domain containing oxidoreductase)
- MMP9 (matrix metallopeptidase 9)
- AREG (amphiregulin)
- DSP (desmoplakin)
- TUSC3 (tumor suppressor candidate 3)
- PLAT (plasminogen activator, tissue type)
- MAF (MAF bZIP transcription factor)
- CD163 (CD163 molecule)
- PLCB1 (phospholipase C beta 1)
- ANK3 (ankyrin 3)
- HLA-DQA1 (major histocompatibility complex, class II, DQ alpha 1)
- AHNAK (AHNAK nucleoprotein)
- SPON1 (spondin 1)
- IGLL3P (immunoglobulin lambda like polypeptide 3, pseudogene)
- NDRG1 (N-myc downstream regulated 1)
- CNN1 (calponin 1)
- SPP1 (secreted phosphoprotein 1)
- MAN1A1 (mannosidase alpha class 1A member 1)

Down-regulated or lower (42):
- AGT (angiotensinogen)
- AQP3 (aquaporin 3 (Gill blood group))
- ATF5 (activating transcription factor 5)
- ATP2A3 (ATPase sarcoplasmic/endoplasmic reticulum Ca2+ transporting 3)
- AZGP1 (alpha-2-glycoprotein 1, zinc-binding)
- CD40 (CD40 molecule)
- CDC25A (cell division cycle 25A)
- CLU (clusterin)
- CPE (carboxypeptidase E)
- CYB5A (cytochrome b5 type A)
- DDIT4 (DNA damage inducible transcript 4)
- DHCR24 (24-dehydrocholesterol reductase)
- DHRS9 (dehydrogenase/reductase 9)
- EEF1A2 (eukaryotic translation elongation factor 1 alpha 2)
- EIF5A (eukaryotic translation initiation factor 5A)
- ENOPH1 (enolase-phosphatase 1)
- EPAS1 (endothelial PAS domain protein 1)
- GALNT3 (polypeptide N-acetylgalactosaminyltransferase 3)
- GCH1 (GTP cyclohydrolase 1)
- GNA11 (G protein subunit alpha 11)
- GNAS (GNAS complex locus)
- HHEX (hematopoietically expressed homeobox)
- HSPA1A (heat shock protein family A (Hsp70) member 1A)
- ID1 (inhibitor of DNA binding 1)
- IFIT1 (interferon induced protein with tetratricopeptide repeats 1)
- JMJD6 (jumonji domain containing 6, arginine demethylase and lysine hydroxylase)
- KLK10 (kallikrein related peptidase 10)
- KLK11 (kallikrein related peptidase 11)
- L1CAM (L1 cell adhesion molecule)
- MAT2A (methionine adenosyltransferase 2A)
- OAT (ornithine aminotransferase)
- PPP1R3C (protein phosphatase 1 regulatory subunit 3C)
- PSPH (phosphoserine phosphatase)
- RFC2 (replication factor C subunit 2)
- RFTN1 (raftlin, lipid raft linker 1)
- RRBP1 (ribosome binding protein 1)
- RRS1 (regulator of ribosome synthesis 1)
- SELENBP1 (selenium binding protein 1)
- SLC27A2 (solute carrier family 27 member 2)
- SPINK1 (serine peptidase inhibitor Kazal type 1)
- STIP1 (stress induced phosphoprotein 1)
- YTHDF1 (YTH N6-methyladenosine RNA binding protein F1)
